Organism: Homo sapiens
Source: Enrichr library LINCS L1000 Chem Pert
Set type: genes differentially expressed after treatment with a drug or compound
Resource: https://clue.io/

Up-regulated or higher (29):
- ACKR3 (atypical chemokine receptor 3)
- ALDOB (aldolase, fructose-bisphosphate B)
- ASS1 (argininosuccinate synthase 1)
- CD55 (CD55 molecule (Cromer blood group))
- CDKN1A (cyclin dependent kinase inhibitor 1A)
- DYRK3 (dual specificity tyrosine phosphorylation regulated kinase 3)
- FABP4 (fatty acid binding protein 4)
- FCGBP (Fc gamma binding protein)
- GDF15 (growth differentiation factor 15)
- GNG11 (G protein subunit gamma 11)
- GRB10 (growth factor receptor bound protein 10)
- GSTM3 (glutathione S-transferase mu 3)
- HMOX1 (heme oxygenase 1)
- IER5 (immediate early response 5)
- MAOA (monoamine oxidase A)
- MDK (midkine)
- MDM2 (MDM2 proto-oncogene)
- NACC2 (NACC family member 2)
- NPDC1 (neural proliferation, differentiation and control 1)
- OXTR (oxytocin receptor)
- PTP4A1 (protein tyrosine phosphatase 4A1)
- RAMP1 (receptor activity modifying protein 1)
- REG1A (regenerating family member 1 alpha)
- SLC67A1 (solute carrier family 67 member 1)
- SPINK1 (serine peptidase inhibitor Kazal type 1)
- TFPI2 (tissue factor pathway inhibitor 2)
- TNFRSF10B (TNF receptor superfamily member 10b)
- TOB1 (transducer of ERBB2, 1)
- ZMAT3 (zinc finger matrin-type 3)

Down-regulated or lower (66):
- AKAP7 (A-kinase anchoring protein 7)
- ANXA2 (annexin A2)
- APOD (apolipoprotein D)
- ASF1A (anti-silencing function 1A histone chaperone)
- ATF5 (activating transcription factor 5)
- AURKA (aurora kinase A)
- AUTS2 (activator of transcription and developmental regulator AUTS2)
- AZGP1 (alpha-2-glycoprotein 1, zinc-binding)
- BUB1 (BUB1 mitotic checkpoint serine/threonine kinase)
- CCL19 (C-C motif chemokine ligand 19)
- CCNA2 (cyclin A2)
- CD24 (CD24 molecule)
- CDC20 (cell division cycle 20)
- CDH11 (cadherin 11)
- CDK1 (cyclin dependent kinase 1)
- CDKN3 (cyclin dependent kinase inhibitor 3)
- CEACAM6 (CEA cell adhesion molecule 6)
- CEP55 (centrosomal protein 55)
- CKS2 (CDC28 protein kinase regulatory subunit 2)
- COL1A2 (collagen type I alpha 2 chain)
- COL3A1 (collagen type III alpha 1 chain)
- CXCL12 (C-X-C motif chemokine ligand 12)
- DCN (decorin)
- DENND2D (DENN domain containing 2D)
- DLGAP5 (DLG associated protein 5)
- FRZB (frizzled related protein)
- GPX3 (glutathione peroxidase 3)
- GTPBP8 (GTP binding protein 8)
- GZMK (granzyme K)
- H2AZ2 (H2A.Z variant histone 2)
- HMGB2 (high mobility group box 2)
- IFIT1 (interferon induced protein with tetratricopeptide repeats 1)
- IGFBP5 (insulin like growth factor binding protein 5)
- IMPA2 (inositol monophosphatase 2)
- ITM2A (integral membrane protein 2A)
- KIF20A (kinesin family member 20A)
- KIF4A (kinesin family member 4A)
- LRRC17 (leucine rich repeat containing 17)
- LTF (lactotransferrin)
- LUM (lumican)
- MAP7 (microtubule associated protein 7)
- MMP9 (matrix metallopeptidase 9)
- MSMB (microseminoprotein beta)
- MYLK (myosin light chain kinase)
- NDC80 (NDC80 kinetochore complex component)
- NEBL (nebulette)
- NR2F2 (nuclear receptor subfamily 2 group F member 2)
- PLAGL1 (PLAG1 like zinc finger 1)
- PLAU (plasminogen activator, urokinase)
- PTGDS (prostaglandin D2 synthase)
- RANBP1 (RAN binding protein 1)
- RHOBTB3 (Rho related BTB domain containing 3)
- RRM2 (ribonucleotide reductase regulatory subunit M2)
- SMC4 (structural maintenance of chromosomes 4)
- SNRNP25 (small nuclear ribonucleoprotein U11/U12 subunit 25)
- SORL1 (sortilin related receptor 1)
- SPARC (secreted protein acidic and cysteine rich)
- SQOR (sulfide quinone oxidoreductase)
- STMN1 (stathmin 1)
- TCF4 (transcription factor 4)
- TOP2A (DNA topoisomerase II alpha)
- TPM1 (tropomyosin 1)
- TRBC1 (T cell receptor beta constant 1)
- VCAN (versican)
- WNT5A (Wnt family member 5A)
- YWHAH (tyrosine 3-monooxygenase/tryptophan 5-monooxygenase activation protein eta)

Set: LJP005 A375 24H-roscovitine-10
